# Infigratinib_NCI-H1792

Organism: Homo sapiens
Source: Harmonizome dataset Tahoe Therapeutics Tahoe 100M Perturbation Atlas
Set type: drug perturbation
Association: gene-drug perturbation associations by differential expression of gene following drug perturbation
Measurement: gene expression by RNA-seq

Infigratinib perturbation in NCI-H1792 cell line (Tahoe Therapeutics)

Increased expression (100):
HSP90B1, PCBP2, NAMPT, SOD2, FNDC3B, GRB10, SMAD3, KDM2A, CD44, GOLGA4, ELL2, ERO1A, RICTOR, GPRC5A, LDHA, UBR5, ATP13A3, FTH1, RBM39, FAM13A, HSP90AB1, APLP2, PLOD2, PHLDA1, SERPINE1,
UBA6, RBPJ, PABPC1, P4HB, LOX, ZNF292, CANX, ITGB1, PDIA3, LMAN1, GAPDH, SPAG9, P4HA1, HELZ, NHS, MBNL1, PDK3, HNRNPA1, USP3, PARP8, WAC, YBX1, FHIP1A, RUNX1, CDH2,
RIOK3, HIVEP2, HIF1A, PPFIBP1, NR3C1, FN1, PIAS2, COPA, EEF2, CTNND1, DCBLD2, PTPN14, SBF2, MAP1B, DPYSL3, PKM, BASP1, PARD3, ARIH1, RAB8B, YBX3, HILPDA, BIRC3, KMT2C, SRP54,
ERRFI1, MYH9, EZR, IMMP2L, NEDD4L, SYAP1, ABL2, OGA, TRIO, MYO10, HSPA5, ANKRD28, SLTM, ANXA2, BHLHE40, FAM107B, ESYT2, RNF145, KIF5B, CD109, APP, SEC23A, SIK3, ASPH, FBXL13

Decreased expression (100):
TMSB10, CDH13, TPT1, TFPI2, RPL35A, SDK1, STC1, MTSS1, NRG1, RABGEF1, FAM20C, ZMYND8, PITPNC1, RPLP1, APBB2, HLA-B, RPL37A, HSP90AA1, GLCCI1, PRRX1, RPS29, RPS24, CLMP, TM4SF1, RPL31,
DIAPH2, TIMP1, ASH1L, RPLP2, DPYD, VIM, RPL38, AGAP1, ENO2, RPS6, ZNF804A, IL1B, HMGA2, RPS13, BTG1, ITPR1, WSB1, RPL34, HM13, EXT1, PTMA, DNER, CYP1B1, ATG7, IFI6,
IER3, CDK14, RPS11, ANXA10, TPST1, ARL4C, EIF1, FRMD4A, RPS12, CAVIN1, IGFBP3, MSRB3, RPS8, MAML3, ACTG1, RPL7A, SCD, TRIOBP, NUMB, PCNX4, SP100, THBD, NLK, RPS25, SH3RF3,
CP, THSD4, ADAMTS6, WNT2B, ENOSF1, BMERB1, ITGB3, NAP1L1, RPL9, TMEM165, TIMP3, GNB1, RPL28, EFCAB13, RPL37, RPS23, ABCA6, EFNA5, ARHGAP22, RPS16, RPS27A, STXBP5, RAI14, RPS19, BMAL2
